Set: secalciferol
Species: Homo sapiens
Database: Harmonizome dataset LINCS L1000 CMAP Chemical Perturbation Consensus Signatures
Set type: small molecule perturbation
Association: gene-small molecule associations by differential expression of gene following small molecule perturbation
Measurement: gene expression by L1000 assay

Increased expression (191):
WT1, NUP133, ESR1, FNBP1, ARFGEF1, RAP2B, ANKRD27, PRC1, GZMB, NSMAF, MSH2, ECPAS, GUCY1A2, HPS6, SETD1B, ADNP, CRTC3, TGS1, TARDBP, SP140, UVRAG, HSPA12A, ANP32E, MPZL1, PRDM10,
ZFYVE26, GBP1, NCAPD3, BUB1, MAP2K4, YTHDF3, WDR44, PLXNC1, SOX17, FRMD4B, NINJ2, ZC3H4, FAT2, PRKCI, PPP2R2A, POLD3, MEIS1, DMD, CHD7, SMG8, KIF11, CDH6, SORL1, TCEA1, MTM1,
TAP1, DNAJC13, JADE3, NUP155, CTCF, KAT7, SPDEF, USP22, RSF1, CX3CR1, AMACR, PARP2, OBI1, ZNF236, RPS6KC1, CREBBP, TDRD12, MYCBP2, KPNA3, TECPR2, EGFL6, SPTA1, MUC16, ZHX2, C3,
PSMC1, TRIM21, RSAD2, GZMH, P2RY6, FZD4, MDN1, GATA2, CSTF1, PDZRN4, COL5A2, ABCC4, APC, ZNF415, ZBED1, NUP153, AMOTL2, PRF1, ERBB4, PIK3R4, ZNF592, SEC14L5, FAM20B, APPBP2, RACGAP1,
TRMT1L, RRM1, MFHAS1, CDK13, TAS2R4, FUT8, FASLG, CKAP2, LTN1, CYRIA, PIK3CB, ZEB2, DOLK, DHX57, RRP1B, KHDRBS1, TMEM35A, SETDB1, CCNG1, RAI2, SLC48A1, DYRK1A, CSE1L, BORA, BPTF,
ZNF318, KDM3B, KBTBD4, SLC34A2, SLCO1A2, EED, PAX8, CCN3, NOL11, API5, EIF4ENIF1, CEP55, DGKB, ADAR, RBMX, MCTP2, RNF111, ZFP64, ZNF174, ZNF217, PSG2, PDS5A, EPM2A, CSF2RB, GZMA,
PLEK, PART1, GPSM2, PDZK1, IFIH1, BMI1, GPR45, PRSS23, ZNF623, PI4KB, GNAL, MGAM, GFM1, RESF1, DLGAP5, TOMM70, FNBP4, CELF1, HERC3, GUCY1B1, RLN2, KLHL9, PNOC, PALB2, KCNA10,
KANK1, RPL7, SPART, MTFR1, HMGB3, ZNF184, SNX27, URB2, SLC61A1, DFFB, NEO1, NBN, ACOX1, TOGARAM1, XPO1, BTG2

Decreased expression (197):
HPCAL1, DDIT4, ZFP36, ADAM15, NDFIP1, GDNF, CDK5, KCNN1, TFDP3, EIF4EBP1, IQSEC2, MAP3K10, NXPH4, ATP4A, RAB31, GLOD4, SEC14L4, PFKFB4, ODF1, TCP10L3, CAPZB, KRT33A, CACNA1F, ACE, LMF2,
MAPK8IP3, SH3TC1, CTSA, RNF24, CALU, STAB2, SCARB2, ZNF550, FCMR, BET1L, ZNF343, ATP6V0C, ZNHIT1, PLK3, PRPS1, MLXIPL, DGKQ, HAPLN1, TCIRG1, ATP1B2, TM4SF5, G0S2, GPR162, CD52, CARS1,
ICAM1, ETFB, DNAJC4, G6PD, TMSB15A, POLR2J, PAGE1, TMEM208, DOC2A, SH3BGRL3, PTPRH, KRT34, DOCK3, EFNA3, ADM2, BAALC, POLR2J2, LIPF, ASIC4, SLC13A2, TAF7L, CENPBD2P, DUSP1, MYCBP, EPX,
ANG, SARDH, CRYBB1, BCAP29, TEX14, GPR37, BCL2L11, MAFF, CCDC181, CCDC70, IL36R, PLCB2, SLIT1, MUSK, ABCG5, ATP13A1, MTMR12, PDK4, NDUFB4, EIF4A1, PPP4C, CHKA, SLC6A7, ZNF324, MUC3A,
NTSR1, GGCX, CD44, EPAS1, PXMP4, TAPT1, ART3, NUPR1, PGAP6, PCDHA5, CREB3, STAG3, CIB2, KPTN, CYBRD1, MAGOH, GFRA2, XPNPEP3, GSTT1, TRMU, GSN, MANBA, MTSS1, POM121L9P, RALGDS,
BAIAP3, ADM, U2AF2, RXYLT1, CCIN, COPE, ACP1, MTA2, TSPO, TRNAU1AP, NRXN2, RDH16, ARVCF, BCL6, RTL8A, CLDN18, SNTA1, TJAP1, CD1A, PDK1, PHEX, ADAMTSL2, ADAM5, HP1BP3, HTR5A,
KREMEN2, MPDU1, CADM4, CACNB1, RUSF1, SLC4A4, FOXD1, KCNE1, EDN3, PTCH2, CAV2, FBP1, BMP8A, SLC8B1, ARL14, CHIC2, DDT, KLF9, ATP6V1F, FOXB1, RSPH14, P4HA1, IL17RC, SPINK2, VKORC1,
CIAO2B, SLC30A3, INPP5K, PLOD1, HSD17B2, ACD, HNF1A, VPS53, G6PC3, IFT20, TOM1L1, SDF4, LGMN, DNTT, EPS8L3, AKR7A3, TIMP3, LONP1, BCKDK, MUC6, POU3F2, ZNF669
